# CPC011 VCAP 24H-honokiol-10.0

Organism: Homo sapiens
Source: Enrichr library LINCS L1000 Chem Pert
Set type: genes differentially expressed after treatment with a drug or compound
Resource: https://clue.io/

Up-regulated or higher (32):
- ABCF3 (ATP binding cassette subfamily F member 3)
- ADAMTS7 (ADAM metallopeptidase with thrombospondin type 1 motif 7)
- ARIH1 (ariadne RBR E3 ubiquitin protein ligase 1)
- BAIAP3 (BAI1 associated protein 3)
- CA4 (carbonic anhydrase 4)
- CACNA1G (calcium voltage-gated channel subunit alpha1 G)
- CACNA1H (calcium voltage-gated channel subunit alpha1 H)
- CALU (calumenin)
- CHD1L (chromodomain helicase DNA binding protein 1 like)
- CLDN15 (claudin 15)
- CLTB (clathrin light chain B)
- CNPY2 (canopy FGF signaling regulator 2)
- COL8A1 (collagen type VIII alpha 1 chain)
- CORO1A (coronin 1A)
- CRELD2 (CRELD disulfide isomerase 2)
- CYP2A7 (cytochrome P450 family 2 subfamily A member 7)
- DHRS2 (dehydrogenase/reductase 2)
- DMWD (DM1 locus, WD repeat containing)
- DTNA (dystrobrevin alpha)
- DTNB (dystrobrevin beta)
- EPOR (erythropoietin receptor)
- HBS1L (HBS1 like translational GTPase)
- HDAC6 (histone deacetylase 6)
- IQGAP1 (IQ motif containing GTPase activating protein 1)
- KLHL26 (kelch like family member 26)
- NCK2 (NCK adaptor protein 2)
- NOP14-AS1 (NOP14 antisense RNA 1)
- OGT (O-linked N-acetylglucosamine (GlcNAc) transferase)
- OXA1L (OXA1L mitochondrial inner membrane insertase)
- PTK2B (protein tyrosine kinase 2 beta)
- PXMP2 (peroxisomal membrane protein 2)
- SLC14A2 (solute carrier family 14 member 2)

Down-regulated or lower (21):
- ACOT9 (acyl-CoA thioesterase 9)
- APEH (acylaminoacyl-peptide hydrolase)
- ARPC2 (actin related protein 2/3 complex subunit 2)
- ATP6V0C (ATPase H+ transporting V0 subunit c)
- AURKA (aurora kinase A)
- BBLN (bublin coiled coil protein)
- CBLL1 (Cbl proto-oncogene like 1)
- CCDC144A (coiled-coil domain containing 144A)
- CLN3 (CLN3 lysosomal/endosomal transmembrane protein, battenin)
- CREM (cAMP responsive element modulator)
- DSG2 (desmoglein 2)
- EHD3 (EH domain containing 3)
- GABRP (gamma-aminobutyric acid type A receptor subunit pi)
- GNAI3 (G protein subunit alpha i3)
- IL6ST (interleukin 6 cytokine family signal transducer)
- IQGAP1 (IQ motif containing GTPase activating protein 1)
- PAK4 (p21 (RAC1) activated kinase 4)
- PKIG (cAMP-dependent protein kinase inhibitor gamma)
- PLS1 (plastin 1)
- SPTAN1 (spectrin alpha, non-erythrocytic 1)
- UTP25 (UTP25 small subunit processome component)
